Fam13A Wildtype Different Diets GSE137022 1
Mus musculus, Enrichr library RNAseq Automatic GEO Signatures Mouse

Study: GSE137022
Set type: genes differentially expressed between conditions of a GEO RNA-seq study

Up-regulated or higher (250):
A730015C16Rik, Acadsb, Adnp, Akap11, Akap9, Aloxe3, Amd2, Ankle2, Ankra2, Ankrd37, Ankrd49, Ano2, Arid4b, Aspa, Atf2, Atxn3, AW822252, B3galnt2, B3galt5, BC051019, Bltp1, Bmi1, Brcc3, Btf3, Cbx3,
Ccdc148, Ccdc15, Ccni, Cct4, Cct5, Cdk13, Cggbp1, Clca4c-ps, Cnot2, Cops2, Cpsf6, Cryzl1, Csmd2, Cul1, Cul3, Cul5, Dcun1d5, Ddb2, Ddx3x, Ddx52, Dhx40, Dnaaf8, Dpp6, Efr3a, Eif3a,
Eif3e, Eif4a2, Eif4g2, Erbin, Fam228a, Fkbp3, Fubp1, Fv1, G3bp2, Gapvd1, Gm10087, Gm10171, Gm11225, Gm11252, Gm12661, Gm13199, Gm13351, Gm13456, Gm13776, Gm14593, Gm14682, Gm14766, Gm15036, Gm15066, Gm15276,
Gm15429, Gm15470, Gm15515, Gm15760, Gm15789, Gm15842, Gm15953, Gm17214, GM17374, Gm17906, Gm20775, Gm3724, Gm4034, Gm44212, Gm5108, Gm5403, Gm5444, Gm5703, Gm5766, Gm6061, Gm6293, Gm6542, Gm6969, Gm8506, Gm8956,
Gpatch11, Gpbp1, Gtf2a1, Gtf2a2, H2-T11-ps, Hnrnpu, Hoxb1, Impdh2, Ints13, Ints6, Ipo7, Isca1, Kansl1l, Kcnb2, Lats1, Lhx4, Lin7c, Lpar2, Ltap1, Lyrm7, Map3k2, Mapk1, Matr3, Mettl4-ps1, Atr,
Mterf1b, Myg1, Mynn, N4bp2l2, Naa15, Naca, Ngly1, Nlrp5, Nop56, Nop58, Npm1, Nufip2, Orc5, Otud4, Parn, Pds5a, Phf3, Pip4p2, Pls1, Pnma2, Ppil3, Ppp1ccb, Ppp2r3a, Ppp4r2, Ppp4r3b,
Ppp6r3, Pram1, Prl8a1, Prokr2, Prpf39, Prpf40a, Prss22, Prss3b, Rab39a, Ramac, Ranbp2, Ranbp6, Rb1cc1, Rbbp4, Rbl2, Rbm27, Rdh13, Rev3l, Rnf113a1, Rnft1, Rnpc3, RP23-296K6.1, RP24-77E13.10, Rpl15-ps4, Rpl31-ps8,
Rps6kb1, Rsl1d1, Rwdd1, Rybp, Scaf11, Scn1a, Senp6, Serinc4, Sirt1, Smarca5, Smarcad1, Snw1, Srsf1, Stag1, Suz12, Tasor, Tasor2, Thap2, Thumpd1, Tmed2b, Tmem170b, Tmem230, Tmx4, Tpp2, Tpr,
Trip11, Trmt6, Trnt1, Trpv3, Tsr1, Ttc9c, U2surp, Ube2d3, Ube3a, Ubxn7, Usp16, Usp33, Usp7, Utp14a, Utp23, Vps54, Vwa5b2, Wac, Wdr38, Xpo4, Xrn2, Ythdc2, Zbtb6, Zc3h14, Zfas1,
Zfp1007, Zfp110, Zfp207, Zfp277, Zfp317, Zfp397, Zfp426, Zfp597, Zfp638, Zfp639, Zfp672, Zfp715, Zfp770, Zfp772, Zfp800, Zfp874b, Zfp943, Zfp944, Zfp949, Zfp994, Zfr, Zhx1, Zmym2, Zranb2, Zzz3

Down-regulated or lower (250):
Barhl2, Ier5l, Alkal2, Trp53i11, Trpc3, Egfl7, Gm20773, Vsig8, Elp6, Ankdd1a, Scarf1, Zfp334, Myct1, H2bc9, Gm20458, Pimreg, Hmcn2, Robo4, Bloc1s2-ps, H2ac18, Zfp703, RP23-402O17.1, Rit2, Sox18, Nlrx1,
H2bc26, Aplnr, Gm6517, Dll4, Gm13303, Rfxap, Sack1d, Gnb2, Chst7, H2ac8, Sirt6, Itgad, Fam174b, Nosip, Wscd1, Bcl6b, Gp1bb, B430305J03Rik, Pcdh17, Gm12335, Scand1, Gm18753, Bmp6, Rps6-ps1, Gm34248,
Ints1, Gm12895, Gm16238, Arhgap23, Anxa2r1, Epor, Gm16011, Gm12411, Mup-ps21, Ehmt2, Snx11, Fscn1, Gm9795, Gm7734, Gm8250, Ets2, Gm17117, Gm3264, Scarf2, Tmem273, Rpl26-ps4, Gm10086, Arap3, H2ac6, GM17571,
Slc6a7, H3c13, Gm9755, Zfyve27, Lemd2, H3c8, Sez6, Nrarp, Armc5, Nudt6, Tapbp, Sema6b, Erich1, Vash1, H3c7, Gm17222, Gm44332, Rnase1, Prnd, Gm12896, Gm4609, Pmvk, Tie1, H3c15, H3c10,
Tnfrsf23, Gdf6, Tnc, Pheta1, Map3k11, H2ac11, Galnt2, Ppp1r14b, 1810049J17Rik, Tpgs1, Npy4r, Olfm2, Ccm2l, Asb6, Xylt2, Slc38a10, Gm15667, Rpl30-ps8, H2bc11, Reg2, Lrfn1, Mark4, Plec, Chst8, Cdh5,
Gm19211, Gm9104, Gja4, Shkbp1, Bax, N4bp3, Slc26a6, Pcdh12, H2aj, Septin4, Tnrc18, Grip2, Tmem184b, Ncan, Lmf2, Plekhh3, Zfpl1, Dock6, Lipf, Usf1, Dhrsx, Gm14984, Rpsa-ps10, Notch4, Clec12b,
Pusl1, S100a7l2, Jund, Slc4a2, Mrpl4, Tpm3-rs7, Hic1, Mblac1, Gpr50, Gale, Tm4sf19, Map7d2, Gm10295, Ccdc85b, Gm18486, Lrp10, Il1rapl2, Gprin2, Gdf7, Exoc3l, Kctd7, H2ac13, GM29106, Siah1b, Rtl1,
Afap1l1, Lrrc3b, Col28a1, Clrn1, Cacna1f, Slc24a2, Gm7498, HIST1H2AP, Sult4a1, Vwc2l, H3c3, Gm17121, Gm2830, Rasip1, Gm4459, Gm13168, Rpusd1, Kcnc2, Plxnd1, Cldn5, Hapln3, Gm20445, Ap5b1, Gm17149, Mbd3,
Gm8451, H2ac4, Myrfl, Adh6b, Gm3558, Eva1b, Dchs1, Foxl1, Orai1, Erg, Mpp4, Tmem178, Crlf2, Slurp1, Tph2, Rab11b-ps2, Gm17195, Ficd, CAAA01147332.1, Kif26a, Usp51, Ryr2, Zxda, Asphd1, Rag1,
Lctl, Gm15725, Ywhaq-ps1, Gm4804, Zfp219, Sac3d1, Nrxn2, Lin7b, Dgkz, Ly6h, Ubap1l, Scx, Ablim3, Tmem86a, Golga7b, H2ac22, Smad6, C1qtnf5, Kcnh4, Pramel7, Smad1, Pgam1-ps2, Fbln7, Lrrc32, Plekhj1
